Set: TRPA1
Species: Homo sapiens
Database: Harmonizome dataset LINCS L1000 CMAP CRISPR Knockout Consensus Signatures
Description: transient receptor potential cation channel, subfamily A, member 1. The structure of the protein encoded by this gene is highly related to both the protein ankyrin and transmembrane proteins. The specific function of this protein has not yet been determined; however, studies indicate the function may involve a role in signal transduction and growth control. [provided by RefSeq, Jul 2008] (NCBI Entrez Gene Database, 8989)
Link: https://ncbi.nlm.nih.gov/gene/8989
Set type: gene perturbation
Association: gene-gene associations by differential expression of gene A following perturbation of gene B
Measurement: gene expression by L1000 assay

Increased expression (249):
MYBPC1, RTN2, MEF2C, TNNI2, EEF1A2, MB, CKM, HERC5, TNNC2, MYL1, ENC1, ACTA1, DES, RPA3, LEF1, GAS1, PDLIM3, MYL2, SVIL, LAMP5, PKIA, CXCL12, PIP, TPM3, TTN,
CASP10, SNAP25, MYH2, SCUBE2, KLHL41, TNNC1, ANGPTL2, SRPX, SLN, AEBP1, RGS4, DLK1, XIC, NNMT, TNNT1, ELN, NEFH, OLFM1, ICAM2, PROM1, GMPR, PDZRN3, MMP2, ISG15, CSRP3,
IFI44, CRIP1, COQ8A, ANXA6, TSPAN4, COL16A1, TNNI1, HOXC6, BGN, ZNF217, IL13RA2, MYL11, MYOT, ENO3, PHTF2, SLC16A6, CHMP6, TBC1D9, G3BP1, GPX7, CLDN3, FLNC, COL11A1, LOC283683, KAZN,
KRT19, THAP11, MAGEA3, TAGLN, IFITM2, BST2, PDGFRL, CA3, SERPINF1, ACTC1, KRAS, IFIT1, PDLIM2, EVI2A, SLC43A3, ACTN2, RNF144A, PPP1R13B, NAT1, MOK, CDC42, ABHD2, STUB1, RBFOX1, RHOBTB3,
CBX3, MCUR1, SDC2, MYH10, MFAP2, CRYAB, NXN, MARCKSL1, LGALS13, SLC35A3, KLK3, LGALS1, PLA2G2A, SGCD, SOX10, SFRP1, NUP93, CSRP1, CTSK, SMPX, MT1X, THBS1, NELL2, IFI6, PRR5,
FST, MAL, AKR7A2, GOLGA8A, TXNDC9, TAX1BP3, THBS4, IKZF1, ISYNA1, CDKN2C, MX1, NCAM1, COMP, CHST15, IRS1, PSRC1, USP13, TMSB15A, CDC42EP3, VDAC3, HAT1, PYGM, STXBP2, PYCARD, PEG3,
MT1E, ELK3, NEFM, RAB8A, RNPS1, AIMP2, CRISPLD2, NSG1, PUDP, TGFB1I1, NUAK1, IER5, XPO7, PTGER2, MFHAS1, MYOZ2, ARPC1B, CAMKK2, LY6E, CRTC3, EFHD1, LDB3, TNNT3, ZFPM2, KLHL21,
RPA2, TMEM158, SHCBP1, GAMT, STK10, STMN2, DHRS2, FNTA, CERK, OCA2, FBLN5, AOPEP, ATP2A1, CCNA2, SYNM, TLCD3A, DLGAP5, ADCY9, ARMCX2, PDE4A, CIRBP, IRX5, DCT, HSPA1A, NAAA,
IFIT5, DPYSL2, KLF2, AURKB, JPT1, DOK5, RHOB, MYOZ1, PTPN13, CDKN1B, XAF1, AZGP1, PENK, IFIT3, AMOTL2, PLSCR3, NUP50, TCAP, ID3, COL2A1, CDC20, POGLUT2, MMP11, CDC7, NSL1,
NMU, CACYBP, ULK2, IRF7, TSPYL5, PSMA4, MXRA7, C4BPB, PCP4, DCTPP1, HIP1, DUSP7, ZMIZ1, PCSK1, TCTA, CYCS, NAV3, RGS10, IL10RB, SGCE, RAMP1, MLF1, EHBP1L1, UBE2C

Decreased expression (249):
CA2, UCHL1, GRB7, AKR1C3, KRT6A, CEACAM6, RGCC, AKR1B10, MMP12, CPA3, AKR1C2, RPS4Y1, ASPH, MECOM, AKR1C1, TBX2, FGG, ANO1, SERPINB5, FOXF1, MNDA, CXCL10, HOPX, CYB5A, KRT6B,
GCLC, S100A8, CST7, DHDDS, MS4A3, EGLN3, HOXB7, SERPINA1, S100P, ELANE, SFTPC, RNASE1, SOX11, SPRR1B, GPATCH8, ALDH1A1, P2RY14, DST, ITGA3, PGAP3, SLC16A1, SPRR3, MREG, ADAM28, GRIA2,
GSTT1, SFTPB, CPM, ACOT13, CST1, PCK1, PGC, S100A9, MED22, KYNU, IDO1, SFTPD, TPSAB1, HOXB2, PAK1, SYBU, TPD52L1, SLC4A4, DAXX, GPER1, DEFB1, PRTN3, DNAJA3, SLC15A2, CEACAM5,
S100A7, CNTN1, KDM5D, OPN3, GPR87, TNFSF10, PUF60, NSFL1C, TFPI, GATM, SFTPA2, AREG, IDH3B, SCEL, PSMD3, CAV2, CIAO3, S100A2, NCK1, MPO, MS4A4A, HSD11B1, SEMA3A, SERPINB4, AOC1,
OLR1, ZSCAN31, ATP10D, ITGA6, AHCYL2, IMPA2, PFKP, SULT1C2, ITPRID2, RHCG, EGR1, CLC, MET, POSTN, GNAS, SERPINB1, PITX1, HMGCS2, BTBD3, CARMIL1, FZD5, AZU1, ME2, GPI, VEGFA,
PSMD10, GPX2, FCER1A, ME1, PTHLH, CALML3, EDN3, E2F2, SLC16A4, ANXA3, SEC62, BBOX1, SLC6A14, ADM, ABCG1, ZNF589, CXCL9, FOXG1, SCGB1A1, CXCL11, SFN, CALB1, KRT81, FOSL1, CLDN8,
GBA1LP, SPINK1, GSDMB, CHI3L1, PTPRZ1, MCM2, SEC14L1, HOXB6, PTGER3, CYP4B1, CTSG, DDR2, NPR3, UXT, STOM, KDM5A, RUBCNL, S100A12, CANX, GSAP, CAMP, CTNNA1, PLEK, PDZD2, STARD3,
LTF, LAMC2, RALB, SPTBN1, CLMN, ZBTB20, HPGD, NMB, GABARAPL1, EGFL6, BTG1, CCDC68, HSPA4L, BPGM, DEFB4A, HERPUD1, PKP2, SELENOP, PYGB, NCF2, RGS5, CEACAM8, ADAMDEC1, ALOX15B, ATF3,
PCSK5, TMC5, FLOT1, TREM1, HBEGF, CALML4, ATP5F1B, VSIG4, LITAF, SERPINB3, PERP, ADH1B, DCBLD2, TESC, EREG, ANO10, PNN, GZMA, PTCH1, TCN1, ALDH2, FAM149A, FGB, SERPINB2, ALDH5A1,
IL1RN, PCNA, AGAP1, AUH, GTF2H2B, P4HB, RBM47, CYFIP2, TLK1, CSNK2A1, DRC9, CD46, RB1, LPXN, HLA-DOB, CYP2E1, ALDH3A1, RAB38, KMO, EPHX1, TMPRSS11E, RTN1, MARCHF6, ALDH8A1
